Gene set: BRD-A88282067_-666_MCF7_6.0_h_10.0_um
Species: Homo sapiens
Database: Harmonizome dataset LINCS L1000 CMAP Signatures of Differentially Expressed Genes for Small Molecules
Set type: small molecule perturbation
Association: gene-small molecule associations by differential expression of gene following small molecule perturbation
Measurement: gene expression by L1000 assay

Increased expression (30):
1060P11.3, AKR1B1, ALDH1A1, C1QA, C1QB, CD163, CP, CXCL10, CXCL13, CXCL9, ENPP2, H1-2, HOPX, IGHM, IL2RB, IL32, KRT14, KRT16, KRT17, KRT6A, KRT6B, LYPD3, MAP7, RGS2, RNASE1,
SELENOP, SLC6A8, SPRR1B, TMEM176A, TMEM176B

Decreased expression (17):
- CCL20 (C-C motif chemokine ligand 20)
- LEF1 (lymphoid enhancer binding factor 1)
- GPC3 (glypican 3)
- GADD45B (growth arrest and DNA damage inducible beta)
- ATP2A3 (ATPase sarcoplasmic/endoplasmic reticulum Ca2+ transporting 3)
- EAPP (E2F associated phosphoprotein)
- PPP3CA (protein phosphatase 3 catalytic subunit alpha)
- SPINK1 (serine peptidase inhibitor Kazal type 1)
- ROBO1 (roundabout guidance receptor 1)
- ADGRG6 (adhesion G protein-coupled receptor G6)
- SOBP (sine oculis binding protein homolog)
- HAT1 (histone acetyltransferase 1)
- ACVR1 (activin A receptor type 1)
- EMP2 (epithelial membrane protein 2)
- CRISPLD2 (cysteine rich secretory protein LCCL domain containing 2)
- FAIM (Fas apoptotic inhibitory molecule)
- ADD3 (adducin 3)
